Organism: Homo sapiens
Source: Enrichr library Old CMAP
Set type: genes differentially expressed after treatment with a drug or compound
Resource: http://www.broadinstitute.org/cmap/

Up-regulated or higher (100):
SLC7A11, PMAIP1, RUNX1, ITGA2B, ELF3, B4GALT1, CXCL8, IL1A, LTB, HYOU1, MSL3, SYT1, HDAC9, ATF3, DNAJB9, NR4A2, CFAP410, ZFP36, NUPR1, CD55, CCL20, TRIM29, SLC3A2, TTLL4, KRT16,
IL1RN, FBXW10B, LOX, CLDN14, SPSB3, DNAJC3, CXCL5, MARS1, CSF2, GK, HSPA5, PDE4DIP, CXCL2, CCN1, CCNG2, ETV6, CLDN1, HERPUD1, BIRC3, CXCL3, RGS4, PTAFR, CXCL1, SDF2L1, SAT1,
SQSTM1, TAPBP, PTPRR, REST, RAD52, ICAM1, FGF2, LOC91316, NFKBIA, AMOTL2, DUSP1, TGFB2, PLEKHF1, KLHL24, GADD45B, TRIB3, PPP1R15A, PTX3, BTBD7, STC2, DDIT4, DUSP5, FLOT1, SOD2, SLC7A1,
TNFAIP3, RCAN1, IL24, PTGS2, CDKN1A, INHBA, WIPI1, KRT34, HSPA6, FUT1, MAFF, KMT5A, SCD, CXCL6, IL23A, IL33R, ABL2, CEBPB, TMEM259, INSIG1, IL6, KCNG1, HS3ST1, DDIT3, PHF20

Down-regulated or lower (100):
ZNF696 HOXB9 TRIM9 KBTBD11 EPN3 USP27X PACSIN3 MCRS1 MANEA NOC4L PTGER2 DLL3 HOXA1 NXPE3 ALDH3A1 CDC7 BRIP1 DPY19L2P2 TCTN1 SPAG16 FSD1 TM7SF2 C10orf88 MECR GUSBP3
CCNA2 TROAP BOLA1 HOXC10 USP18 PECR H2AC17 IL33 SLC37A1 MED24 OVGP1 PRR15L IREB2 SLC25A22 MRPL28 FUZ KIF20A LYPD1 MTG1 ORC1 SH3BGR CBR4 E2F8 NHLRC2 CLCN5
SLC2A6 IFNAR1 ZNF250 TEDC2 LZTR1 EYA4 B3GNT3 GEMIN6 THAP7 CHCHD7 PSRC1 PRAME DHRS11 PLEKHM2 SPATA7 TMEM177 DBF4 EXO1 PLPP3 DOCK1 SLC38A12 PLK1 RIOX1 DOLK NOL12
POLA2 UBE2NL PPDPF GINS1 RPAP2 MPP1 TENM4 QTRT1 SLC67A1 SMUG1 SMU1 MMACHC BCCIP DTL CCNE2 DENND2B ASB13 POMT2 PALMD TIMM9 POLQ MCM10 PTPN13 DNA2 NUDT6

Gene set: thioridazine-1230
